AA-12-SS68_1uM
Homo sapiens, Harmonizome dataset NIBR DRUG-seq U2OS MoA Box Gene Expression Profiles

Dose=1uM (Novartis)

Set type: drug perturbation
Association: gene-drug perturbation associations by differential expression of gene following drug perturbation
Measurement: gene expression by RNA-seq

Increased expression (8):
MYL6 RPS29 RPS17 RPS12 UQCR10 COX6C RPS24 ATP5F1E

Decreased expression (1):
- UNC13D (unc-13 homolog D)
